Differentially Expressed Genes In Corpus Callosum Of BN, BACHD And WT Mice PMID31015293
Homo sapiens, Enrichr library HDSigDB Human 2021

Study: PMID:31015293
Set type: gene signatures collected for Huntington's disease research
Resource: https://www.hdinhd.org/

Genes (352):
ABCC8, ABCG4, ABHD8, ACTL6B, ADARB1, ADCY1, ADGRB2, ADGRL1, ADIPOR2, ADNP, AGAP2, AGAP3, AHDC1, AK4, AK4P3, ALS2CL, ANKRD13D, ANKRD17, ANKRD34A, ANLN, ANP32E, AP3B2, ARHGEF17, ARHGEF4, ARRDC3,
ASPA, ASPNAT, ATCAY, ATP1A3, ATP2B2, ATP2B3, BAHD1, BAIAP2, BBLN, BCAR3, BEGAIN, BMERB1, BRSK1, C1QL2, C1QTNF4, CABP1, CACNA1C, CACNB3, CACNG2, CAMK2A, CAMK2G, CAMK2N2, CAMTA2, CCDC136, CCDC141,
CCDC184, CCK, CCT3, CD24, CDH19, CDK5R2, CELSR2, CELSR3, CEND1, CFAP44, CFL2, CHGA, CHPF, CHRD, CHST3, CIT, CLDN5, CLEC16A, CLEC2L, CLK4, CLSTN1, CLSTN3, CLTB, CNIH3, CNTNAP1,
CORO6, CP, CPLX1, CPNE9, CPOX, CRACD, CRHR1, CRK, CRTC1, CTXN1, CXCL14, CYP26B1, DAAM1, DACT2, DAGLA, DDX51, DENND2B, DGKZ, DHX37, DIRAS1, DLG4, DLGAP3, DLGAP4, DMTN, DNM1,
DYNLT1, EEF1A2, ELAPOR1, EMC9, ENAH, ENO2, EOMES, EPHA10, ERMN, EXTL1, FABP3, FABP5, FABP5P3, FAIM2, FAM131A, FAM163B, FAM177A1, FASTKD2, FBXO41, FGFR1, FGFR1OP2, FH, FIBCD1, FNDC4, FPGT,
FXYD7, FZD7, GALNT9, GAPDH, GDF1, GFRA4, GJB6, GJC3, GLDC, GNAI1, GNAZ, GNG13, GPHRA, GPHRB, GPR107, GPR162, GPRIN1, GRB14, GRID1, GRIN1, GRK2, HK1, HLF, IGFBP6, IMP3,
INPP5E, INPP5J, INPPL1, IQSEC3, JPH3, KALRN, KANK3, KAT2B, KCNAB2, KCNAB3, KCNC1, KCNC4, KCNH3, KCNJ11, KCNJ9, KCNMB4, KCNQ2, KCNS1, KCTD9, KIAA0319L, KIFC2, KLC2, LACTB2, LAMP2, LCORL,
LIN7B, LINC02210-CRHR1, LRP6, LSAMP, LTK, LYNX1, LYNX1-SLURP2, MAP3K1, MAP3K10, MAP3K9, MAPK11, MAPK8IP2, MAST2, MATK, MDGA1, MEG3, METTL16, MGST3, MIAT, MICOS10, MIR124-1HG, MLLT10, MNS1, MOBP, MPPED1,
MRAS, MTUS1, MYH7B, NCS1, NELFE, NEURL1B, NOM1, NPAS1, NPY, NRSN1, NTN1, NUDT4, NUP188, NUP214, NVL, PACSIN1, PAPSS1, PCDH1, PCDH19, PCDHGB6, PCNX2, PCSK2, PDE4A, PDE4DIP, PDK4,
PDLIM7, PHOSPHO1, PI4KA, PICALM, PIGM, PIK3CD, PIP5K1C, PITPNM3, PLAC9, PLD3, PLEKHG5, PLP1, PODXL2, POU6F1, PPFIA3, PPP1R15B, PRKAR1B, PRKCD, PSAT1, PSD, PTMS, PTP4A1, PTPRN, PTPRN2, PVALB,
RAB11FIP5, RAB6B, RAPGEFL1, RASL10A, RBFOX3, RBM47, RCBTB1, RDX, REEP2, RELL2, RHBDL1, RIMS3, RNASEH2C, RNASET2, RNF208, RNPS1, ROBO3, RPL38, RPLP2, RPS2, RPS6KL1, RREB1, RTN2, RUSC1, SCCPDH,
SCN1B, SCRT1, SDHA, SELENOM, SEMA6B, SEPTIN3, SEPTIN5, SGTB, SH3BP1, SHANK1, SIDT1, SIPA1L1, SLC12A2, SLC12A5, SLC25A18, SLC30A3, SLC6A17, SMIM10L1, SMYD2, SNCB, SNHG11, SNPH, SNX33, SORBS1, SOWAHC,
SPARCL1, SPTAN1, SPTBN2, SPTBN4, SRRM3, STAC2, STMN3, STX1A, STX1B, STXBP3, SULT4A1, SYNGR1, SYNGR3, SYNPO, SYT12, SYT7, TBKBP1, TELO2, THSD7A, THY1, TIAM1, TLCD3B, TLE1, TMEFF2, TMEM127,
TMEM145, TMEM151B, TMEM240, TMEM248, TMEM25, TMEM254, TMEM63C, TMEM8B, TPP1, TRIM59, TRPC3, TSPAN2, TUBB3, TUBGCP5, UAP1L1, UBE2H, UFM1, UGT8, UHMK1, VAMP1, VANGL1, VPS4B, VWF, WAC, YPEL4,
ZFTA, ZMAT4
